Gene list: Baicalin_SW 1088
Species: Homo sapiens
Database: Harmonizome dataset Tahoe Therapeutics Tahoe 100M Perturbation Atlas
Description: Baicalin perturbation in SW 1088 cell line (Tahoe Therapeutics)
Set type: drug perturbation
Association: gene-drug perturbation associations by differential expression of gene following drug perturbation
Measurement: gene expression by RNA-seq

Increased expression (100):
MYH9, FNDC3B, ERO1A, HOOK2, TGFBI, NDRG1, NAMPT, VEGFA, ZSWIM6, HSPA5, GLS2, TRA2A, ZNF292, TIMP3, KYNU, ANKHD1, SEC31A, NR3C1, NRXN3, KMT2E, HNRNPC, ELL2, FLNA, ITGA3, GFPT1,
HSP90B1, COL6A1, FAM13A, ERRFI1, GLG1, CAMTA1, RYBP, SEC24A, STC2, CANX, COPA, MYLK, UGCG, WASF2, GNB1, COG5, RNF145, OSBPL8, CCDC88A, UBE2H, MAP1B, CYLD, SERPINE1, COL7A1, UBA6,
LIMS1, CTNNB1, CNOT1, SLC2A1, TPM3, ALK, SKIC3, HILPDA, PCBP2, PFKFB4, XPO1, HIP1, AKAP9, CCDC14, CUL3, SLC16A1, TPST1, IGF2BP3, COG6, BNIP3L, ZNF395, COL5A1, MCTP1, AKAP13, KCNMA1,
ATXN1, ABTB2, NFE2L1, APP, FUS, SEC24D, GBE1, ANXA5, SOCS5, ARIH1, PDXDC1, MLLT3, NOCT, RND3, CD109, SLC6A6, UBR4, SNX13, SND1, INTS6, ITGA2, ITGA5, MARCHF6, PDPK1, SLC39A14

Decreased expression (100):
- GAPDH (glyceraldehyde-3-phosphate dehydrogenase)
- MT2A (metallothionein 2A)
- SPARC (secreted protein acidic and cysteine rich)
- HLA-B (major histocompatibility complex, class I, B)
- COL1A1 (collagen type I alpha 1 chain)
- COL1A2 (collagen type I alpha 2 chain)
- CDK6 (cyclin dependent kinase 6)
- PTMA (prothymosin alpha)
- STC1 (stanniocalcin 1)
- TPT1 (tumor protein, translationally-controlled 1)
- CALU (calumenin)
- FTL (ferritin light chain)
- SEMA5A (semaphorin 5A)
- RPLP1 (ribosomal protein lateral stalk subunit P1)
- MT1X (metallothionein 1X)
- RPS8 (ribosomal protein S8)
- ZFAND3 (zinc finger AN1-type containing 3)
- S100A9 (S100 calcium binding protein A9)
- LOX (lysyl oxidase)
- RPS6 (ribosomal protein S6)
- H3-3B (H3.3 histone B)
- RPS24 (ribosomal protein S24)
- S100A6 (S100 calcium binding protein A6)
- GLIS3 (GLIS family zinc finger 3)
- RPLP2 (ribosomal protein lateral stalk subunit P2)
- TM4SF1 (transmembrane 4 L six family member 1)
- TRIO (trio Rho guanine nucleotide exchange factor)
- EIF1 (eukaryotic translation initiation factor 1)
- ACTG1 (actin gamma 1)
- P4HA2 (prolyl 4-hydroxylase subunit alpha 2)
- EGR1 (early growth response 1)
- RPL35A (ribosomal protein L35a)
- CAVIN1 (caveolae associated protein 1)
- RACK1 (receptor for activated C kinase 1)
- RPS5 (ribosomal protein S5)
- COL3A1 (collagen type III alpha 1 chain)
- CBX3 (chromobox 3)
- ZMYND8 (zinc finger MYND-type containing 8)
- EIF4G3 (eukaryotic translation initiation factor 4 gamma 3)
- TFPI (tissue factor pathway inhibitor)
- RPS19 (ribosomal protein S19)
- CCNI (cyclin I)
- SLC25A37 (solute carrier family 25 member 37)
- EIF5B (eukaryotic translation initiation factor 5B)
- TXNRD1 (thioredoxin reductase 1)
- RRBP1 (ribosome binding protein 1)
- EFNA5 (ephrin A5)
- CTSB (cathepsin B)
- F3 (coagulation factor III, tissue factor)
- RPL26 (ribosomal protein L26)
- DDIT4 (DNA damage inducible transcript 4)
- CA12 (carbonic anhydrase 12)
- FMNL2 (formin like 2)
- AP3B1 (adaptor related protein complex 3 subunit beta 1)
- RPL37 (ribosomal protein L37)
- PLCB4 (phospholipase C beta 4)
- MAP4 (microtubule associated protein 4)
- MBD5 (methyl-CpG binding domain protein 5)
- FLOT1 (flotillin 1)
- HLA-C (major histocompatibility complex, class I, C)
- CFDP1 (chromatin remodeling protein CFDP1)
- CALM1 (calmodulin 1)
- ZEB1 (zinc finger E-box binding homeobox 1)
- PCM1 (pericentriolar material 1)
- ERGIC1 (endoplasmic reticulum-golgi intermediate compartment 1)
- FER (FER tyrosine kinase)
- FRMD4A (FERM domain containing 4A)
- LOC102724023 (glutamine amidotransferase class 1 domain containing 3B)
- KDELR1 (KDEL endoplasmic reticulum protein retention receptor 1)
- PDE4D (phosphodiesterase 4D)
- PTPRG (protein tyrosine phosphatase receptor type G)
- PSMA7 (proteasome 20S subunit alpha 7)
- VDAC1 (voltage dependent anion channel 1)
- COL6A3 (collagen type VI alpha 3 chain)
- BRAF (B-Raf proto-oncogene, serine/threonine kinase)
- EMP1 (epithelial membrane protein 1)
- PLAUR (plasminogen activator, urokinase receptor)
- CXCL8 (C-X-C motif chemokine ligand 8)
- NKD1 (NKD inhibitor of Wnt signaling pathway 1)
- PRRC2C (proline rich coiled-coil 2C)
- PGK1 (phosphoglycerate kinase 1)
- CD9 (CD9 molecule)
- ROCK1 (Rho associated coiled-coil containing protein kinase 1)
- RAB1A (RAB1A, member RAS oncogene family)
- JAK1 (Janus kinase 1)
- LSAMP (limbic system associated membrane protein)
- PARP4 (poly(ADP-ribose) polymerase family member 4)
- CYP1B1 (cytochrome P450 family 1 subfamily B member 1)
- SLC38A2 (solute carrier family 38 member 2)
- SERINC3 (serine incorporator 3)
- ITFG1 (integrin alpha FG-GAP repeat containing 1)
- TAX1BP1 (Tax1 binding protein 1)
- RPS23 (ribosomal protein S23)
- TUBB (tubulin beta class I)
- SLC38A1 (solute carrier family 38 member 1)
- PSD3 (pleckstrin and Sec7 domain containing 3)
- KCNE4 (potassium voltage-gated channel subfamily E regulatory subunit 4)
- PLOD2 (procollagen-lysine,2-oxoglutarate 5-dioxygenase 2)
- NABP1 (nucleic acid binding protein 1)
- ADNP (activity dependent neuroprotector homeobox)
